Organism: Homo sapiens
Source: Harmonizome dataset Tahoe Therapeutics Tahoe 100M Perturbation Atlas
Set type: drug perturbation
Association: gene-drug perturbation associations by differential expression of gene following drug perturbation
Measurement: gene expression by RNA-seq

Increased expression (100):
TXNRD1, HSP90B1, CENPF, GAPDH, SLC38A2, GPRC5A, POTEF, HSP90AA1, HSPA5, PABPC1, IGF2BP3, ITGB1, SLC4A7, UAP1, HSP90AB1, TOP2A, ERO1A, PHLDA1, GARS1, MKI67, JMJD1C, HNRNPA2B1, KMT2E, RTN4, BIRC6,
RTTN, TM4SF1, SLC20A1, EGR1, SRPK2, USP34, ADGRG6, ADAM17, FNIP1, CNOT1, SMC4, NUP58, DIAPH3, TRIP12, ZEB1, HSPA9, TOP1, GBE1, RAI1, TMEM41B, SON, ANKRD11, YWHAG, KMT2C, ANLN,
HSPD1, ERRFI1, LDHA, NPM1, KPNA4, RCOR1, CSNK1A1, MATR3, PKM, ETNK1, ECT2, SF3B1, RAPGEF6, ERC1, PPP2R2A, ARL6IP1, MAP1LC3B, UACA, DYNC1H1, SBF2, NUCKS1, ZNF292, GOLGA4, MIS18BP1, ERBIN,
LOC112694756, SGO2, GSK3B, PUM2, PGK1, MSN, SFPQ, EIF4G2, IGF2BP2, SPAG9, ASPM, EEF1A1, PDIA6, TRA2B, ANKRD12, NIPBL, UBR4, TPX2, FXR1, SREK1, SHC1, HJURP, ARHGAP29, RRM2, EEF2

Decreased expression (100):
TP63, NFAT5, HLA-B, SEMA3A, ZDHHC14, IMMP2L, SERPINE1, CADM2, CD44, TNS3, RASSF8, RIGI, TPT1, SEMA3C, VIM, PTMA, EFNA5, RNF213, EPHA4, MT2A, DNER, RPS6, RPL35A, RPL36, WSB1,
FTL, DST, RPL37A, SCD, IL1RAPL1, SP100, RPS19, FTH1, IFIH1, PARP14, TRIM56, TMSB4X, RPL31, RPL36A, AHNAK2, HDAC9, RPL26, SOD2, HLA-E, TMSB10, PDE10A, RPS8, CSMD3, EIF2AK2, RPL37,
ZC3HAV1, SLC25A37, PLEKHA4, CLIP2, RPL12, RPS3, PTPRF, RPS27A, PSD3, RPLP1, ENOSF1, NPAS2, RPL38, SDK1, ZMYND8, DNAH14, ABTB2, LPP, RPS29, ARHGAP5, ANKIB1, STAT1, ECE1, OAS3, RPLP2,
SIPA1L3, RABGEF1, NFKBIA, RPL35, APP, RPL28, PLSCR1, B2M, ARL4C, ANGPTL4, RPS27, CFAP299, AMPD3, DFFA, ZMIZ1, SLC38A1, EGFR, CFLAR, DPH6, RPL7A, NPEPPS, TGM2, IFITM1, IFIT3, MTCL1

Set: Simotinib_MIA PaCa-2
Simotinib perturbation in MIA PaCa-2 cell line (Tahoe Therapeutics)
